BRD-K67808578_1391-0741_ASC_24.0_h_10.0_um
Homo sapiens, Harmonizome dataset LINCS L1000 CMAP Signatures of Differentially Expressed Genes for Small Molecules

Set type: small molecule perturbation
Association: gene-small molecule associations by differential expression of gene following small molecule perturbation
Measurement: gene expression by L1000 assay

Increased expression (20):
ARL4C, BMP2, CDC25B, CDH11, CHEK1, CX3CR1, CYP3A5, GASK1B, ID1, LGALS4, LRRC17, LRRN3, PDGFD, RGS5, SELENOP, SOCS2, SYNE3, TCF4, VNN1, XIST

Decreased expression (17):
LRRFIP1, SLC16A3, SERPINE2, SERPINE1, GAPDH, TGM2, TSPYL5, NEDD9, MCAM, FOLR1, KLK11, PDLIM5, KRT7, EIF1AY, IFITM2, 1060P11.3, NME4
